Set: RIPK4 knockdown 96h A375
Species: Homo sapiens
Database: Enrichr library L1000 Kinase and GPCR Perturbations
Set type: genes differentially expressed after knockdown, knockout, mutation or overexpression of the named gene
Resource: https://clue.io/

Up-regulated or higher (300):
SLC5A7, FAM182B, GRIK3, SYNJ2BP, EIF3J, C9ORF38, GK2, STEAP1, SYT1, PIERCE1, MIP, TNNI3K, MYC, MEGF8, SLC4A5, DNAJB12, OTUD7B, RHBG, XPNPEP3, NRDE2, DCC, ANKRD34C, ARHGAP22, FAM204A, ANP32A-IT1,
RGS7, LOC100134713, DPH5, ATPAF2, MSH2, SLC25A30, IL21, PVT1, TIGD6, LARGE1, DDX60, STK38, NDST4, ZCCHC4, ELOVL4, IL18R1, C3orf52, MMP12, GSTO1, FKBP4, RBPJL, MLNR, UBE2D2, GAD1, WNT2B,
IFT27, FBXL18, GARNL3, OR7C1, KATNIP, GPR75, ALDH4A1, IRS1, NPHS2, RGSL1, COL19A1, MYCNOS, SPIN2A, NFIL3, DOK2, LRRC1, AP1G1, TMEM94, FAM106A, NUDT2, PRDM10, PPRC1, SOX1, ELK4, YY1AP1,
SCN2B, PLA2G10, CCL1, NOL10, TLR3, GPR52, RAPSN, KLHL1, RAD50, LOC100505960, KNG1, KRT9, NOL12, SRBD1, UBE2K, ZNF202, PITX2, ARHGAP24, LY6G5C, GLA, HPX, DLGAP1, BRD7P3, RASAL2, RNF2,
MSH3, VDAC3, ITGB1BP2, PLA2G6, URB1, NOVA1, ASB7, GPR4, RABEPK, PRMT8, PLCE1, PHF14, DGKA, SCIN, IL12B, SEC24B, PHAF1, LOC100294145, TLL2, CGRRF1, TRIM15, ARMH3, COX6A2, WDR76, FOXD1,
ZFAND3, SLC17A1, RBMS2, EPS15L1, SEMA4G, SPHK2, PDGFB, RGS12, MAP1A, KIF23, PREX2, FIP1L1, CTAGE1, EOGT, PRKN, GCNT4, CLDN11, PDE12, VAC14, TNFRSF10C, MC3R, CEBPG, RLN1, MYO15B, LINC00474,
B3GALT5, MTMR8, POFUT2, GLUD2, OCM2, GRPR, DDX49, DNTTIP2, SIGLEC6, GATA4, WDR45B, TESPA1, ACTR8, YY2, CEP152, VENTXP1, MBOAT7, RAD51B, PAPOLB, KDM4D, SERTAD3, GRIN2B, TCF20, PCSK1N, INTS7,
SLC25A38, LINC01963, EFCAB6, FOXE3, SNX29, PLSCR2, ZNF23, UBE2B, SCN9A, PLEKHA5, BNIP1, DCHS1, RRS1, CCZ1B, FSHR, DCAF7, ZNF654, ZNF133, NKX3-2, SART1, ACTL6A, RRH, FBXO24, DUSP26, DDX42,
PSG11, OR1A1, AARSD1, SNTB2, PCGF1, SLC35A3, HAP1, STAM2, RIN3, GRM7, NOX3, MED31, ZC3H14, PACS1, TRMT9B, FN3K, PHEX, HAX1, SLC5A4, ATG12, GART, ZKSCAN1, DDX43, DST, TSPO2,
MUC7, NRSN2, FAM224A, ZNF862, TMEM121, ZMAT5, RPL35A, CAB39L, ADCYAP1R1, HOXB5, PLA2G3, ELAC2, GABBR2, PAH, TRPC7, SERPINC1, OR7E47P, ONECUT1, FLT1, KCNG1, KCNA2, KRT35, METTL16, MRPS18B, P4HTM,
IBTK, ATG5, AOC2, PRO2012, NXF1, HSPG2, POLL, LOC100287483, GPATCH4, RAB33A, C8ORF60, SPTLC3, LAMA4, BORCS8, UST, C22orf46P, NPHP1, LOC92249, EFNB1, IFT140, HTR1E, MTHFR, LAMA1, COQ7, JHY,
AHDC1, ZBTB18, LDB3, THUMPD2, OR2H2, SETD4, SMR3B, LRRC37BP1, PPP1R17, TRABD, PMS1, SLC2A4, GNPAT, KLHL18, ITPR2, N4BP2L2-IT2, ASMT, EDRF1, SLC7A4, SIAH1, SGCA, ZMYM6, YIPF1, TNFRSF9, LLPH

Down-regulated or lower (300):
A4GNT, AAMP, ABCA4, ABCA7, ABCB6, ABCC6, ACR, ACTL7A, ADGRD2, ADH7, ADIPOR2, ADPRH, ADSS2, AIPL1, AKAP4, AKR7A3, ALG8, ALS2CL, AP5M1, ARPIN, ARRB1, ARSA, ASAP3, ASF1A, ATOSB,
ATP5F1D, ATP5MC3, AVL9, B3GALT4, BCORL1, BCS1L, BEGAIN, C1orf35, C5orf22, CACFD1, CACTIN, CARD14, CATSPERZ, CBLC, CCNL2, CCR5, CCT5, CD180, CD209, CD4, CD46, CDC25A, CDC42EP2, CDK5, CDR2L,
CDT1, CERS2, CHAT, CHD4, CHML, CHRNA10, CHRNA2, CLASP1, CLDN6, CNOT1, CNTNAP1, COQ10B, CTRL, CTSE, CTSF, CYTH1, DAAM2, DAB2, DDC, DDX3X, DIAPH1, DLX6, DNAJC16, DNAJC4, DNM1,
DNM2, DPF2, DXO, EBI3, EDEM1, EFHD1, EMILIN1, ERICH1, ESRRA, ETV7, EVA1B, EWSR1, EXTL2, FABP4, FAM3A, FBXW2, FCGRT, FHOD1, FMO5, FOXA1, FOXJ1, FRAT1, FRS3, FURIN, FUT3,
FZR1, GABARAPL3, GABPB1-IT1, GCGR, GFOD3P, GIGYF2, GIPR, GJC2, GMCL1, GORASP2, GOSR2, GPI, GSK3A, GSTT1, H2BC10, H3-4, HDAC4, HFE, HIPK3, HSF2BP, HTRA2, IARS2, IGHA1, ING4, IP6K1,
IRAK4, IRF5, ITGAL, KANK2, KCNAB2, KCTD2, KIR2DL2, KLF5, KRT37, KRTAP5-9, LDLR, LIMS3, LMO1, LOC100507630, LOC399491, LOC441601, LPAR6, LSM2, LTBR, LYPLA1, LYPLA2P1, MAP3K6, MAP4K2, MAPK3, MAPRE3,
MARCHF6, MARK2, MAS1, MAT2A, MAX, MELTF, MISP, MMP24, MOB1A, MOB4, MOSPD3, MRC2, MRM1, MRPL35, MTARC2, MUC13, MUL1, MVD, MVK, MYO6, NAA11, NAA80, NACA2, NAGPA, NCKIPSD,
NCSTN, NDE1, NDN, NDRG3, NDUFA10, NDUFB6, NDUFS1, NECAP2, NFASC, NIF3L1, NIPBL, NOS2, NPAT, NR2E1, NTHL1, NUBP2, OR1D2, OSBPL10, OTUB1, OTULINL, PBXIP1, PCYT1B, PDE1C, PFKFB4, PGAP3,
PHF20L1, PHF7, PHTF2, PIAS1, PIGZ, PIKFYVE, PKDREJ, PKP3, PLA2G4A, PLD2, PLEKHG3, PNMA2, POGK, POT1, PPIB, PPP2R1A, PPP2R5B, PRDM2, PRICKLE3, PRPS1L1, PRR3, PRRC1, PRSS21, PSMB1, PTPN11,
PUS7, PYCR3, RABEP2, RABIF, RALGAPB, RASAL1, RBM5, RECQL4, RENBP, RFC2, RFX7, RGP1, RIMS3, RNGTT, RNLS, ROBO3, ROS1, RPL39, RPS15A, RPS23, RTL8C, SAA3P, SART3, SCARB1, SCNN1A,
SCP2, SDC1, SDHC, SGTA, SH2B1, SHFL, SIGLEC8, SINHCAF, SIRT3, SKP2, SLC33A1, SLC35E2B, SLC39A8, SLC52A2, SLC5A2, SLC5A5, SMG6, SMPD1, SNED1, SNX10, SOCS7, SPAG9, SPTBN4, SRPRA, SSTR3,
STAM, STX3, SYCP2, TAFAZZIN, TAOK2, TCF3, TMEM131, TNK1, TNPO2, TP53BP2, TRH, TUBAL3, UMPS, VWA8, WDR45, YBX3, ZBTB1, ZBTB7B, ZFTA, ZKSCAN3, ZMYND8, ZNF3, ZNF557, ZPBP, ZSWIM8
